Understanding Cooperation Tal1 Leukaemia GSE98899 8
Mus musculus, Enrichr library RNAseq Automatic GEO Signatures Mouse

Study: GSE98899
Set type: genes differentially expressed between conditions of a GEO RNA-seq study

Up-regulated or higher (250):
Atad2, Tuba1b, Slc25a12, Fes, Gm4366, Csf2rb, Rpn1, Ncf1, Ncf4, Irf8, Fcer1g, Mcm2, Ctsb, Fam111a, Myc, Heatr1, Foxm1, Anxa6, G6pdx, Asap1, Incenp, Lyn, Lrrc59, Fgl2, E2f2,
Dna2, Gapdh, Xdh, Rangap1, Chaf1a, Fdps, Ncf2, Itgam, Itgb2, Unc93b1, Lmnb1, Dut, Rin3, Nrp1, Ifngr1, Tacc3, Pacsin2, Kifc1, Slc7a1, Pa2g4, Hsp90b1, Ccnf, Hmgn2, Hspa4, Timeless,
Lig1, H2az1, Pkm, Lcp1, Cad, Sorl1, Npm1, Mapkapk3, Hk3, Nop2, Nucks1, Ncapg, Pirb, Nasp, Emb, Mcmbp, Gm13237, Tubb4b, Cfp, Tspoap1, Gpi1, Ipo5, Csf1r, Hint1, Mapkapk2,
Ran, Eno1, Rps6ka1, S100a4, Mki67, Myo1f, Lsp1, Lyz2, Pola1, Cdca7, Atp6v0c, Chil3, Tuba4a, Bub1b, Ap1s2, Prc1, Pgam1, Tpm3, Hyou1, Capza1, Usp1, Gvin3, S100a8, Stx7, Ogfrl1,
Irf5, Id2, Rogdi, Sec61a1, Cyrib, Napsa, Canx, Fgd2, Arpc1b, Ahnak, Cyth4, Atf4, Cenpf, Prdx5, Umps, Xpo1, Uhrf1, Etfb, Rpn2, Hells, Hspd1, Ctsg, Prtn3, Glrx, Lilrb4a,
Nfam1, Il6ra, Dock5, Rhog, Ctsz, Tfdp1, Pdia6, Notch2, Wdhd1, Odc1, S100a9, Cct8, Hspa5, Tpi1, Cyba, Slfn2, Ldha, Rab1a, Atp6v1a, Asah1, Tyrobp, Pld4, Thbs1, Ncapg2, Top2a,
Ttc7, Ltf, Fasn, Plxnd1, Dek, Ccr2, Ero1a, Ywhah, Vim, Hk2, Ranbp1, Vsir, Herpud1, Mybl2, Nup205, Ostc, Anp32b, Samhd1, Kif15, Ly6c2, Adgre5, Ccnd2, Arhgap19, Gsr, Mad2l1,
Agps, Sub1, Hmgb2, Ssr1, Eif4a1, Atp6v1b2, Mcm5, Gars1, Igsf6, Ckap5, Pgd, Arhgap11a, Cd74, Cd44, Eif4a-ps4, Pak1, Erp29, Cdca2, Lilrb4b, Psap, Stfa1, Ceacam1, Mpeg1, Acsl5, Tuba1c,
Lmo2, Rassf4, Hmmr, Slc35h1, Knl1, Racgap1, Gm10182, Sat1, Rab44, Anxa1, Nin, Ngp, Nop56, Pole, Tifab, P4hb, Kif23, Azin1, Cst3, Shmt2, Kpnb1, Septin11, Aars1, Mpo, Smc2,
Espl1, Ncapd2, Pprc1, Mcm3, Serp1, Psat1, Sema4a, Stom, Anln, Kctd12, Pfkp, Arid3a, Kif11, Rrm1, Lrp1, Dnmt1, 5031439G07Rik, Scarb1, Gart, Cenpe, Pclaf, Spi1, Lgals1, Nap1l1, Coro1c

Down-regulated or lower (249):
Ldb1, Tbc1d10c, Ttc3, Prkca, Tmem191, Mier1, Pitpnc1, Sla2, Jak1, Arvcf, Med12l, Kif21b, Dgka, Calcoco1, Pbxip1, Dcaf17, Six4, Utrn, Ablim1, Arhgef18, Cdk6, Eef2k, Ikzf2, Carmil2, RP23-281F13.1,
Zfp169, Brwd1, AC109138.1, Gm8113, Trgc4, Ano8, Trbc1, Trdc, Acap1, Ralgps2, Baz2b, Usp3, H2-Q7, Slc14a1, Clcf1, Itgae, Tia1, Kcna3, Plcg1, Hivep2, Tulp4, Il7r, Ago1, Clec2i, Cmah,
Pde3b, Lztfl1, Tespa1, Ypel3, Gbp9, Kit, Snapc3, Gpc2, St8sia1, Tcf7, Zfp369, Trp53inp1, Kmt2a, Zfp704, Wdr31, Angpt1, Arpp21, Enah, Adgrg1, Gbp6, Pcmtd1, Tspan13, Fam78a, Zer1, Bahcc1,
Dpp4, Sytl1, Ranbp6, Gpr171, Bcl11b, Osbpl1a, Slc28a2, Adcy6, Mylip, Als2, Rab3gap1, Gvin-ps6, Arhgap32, Sytl2, Gse1, Slc9a9, Kansl1l, H2-Q6, Adamts10, Gimap6, Gga3, Myl10, Itga4, Rabgap1l, Satb1,
Trat1, Zfp773, Nwd1, Ccng2, Trgc2, Cd1d1, Marcks, Tsc22d1, Gramd1a, Amer1, Zbtb1, Amn1, Rbm5, Fbxl12, Arid4a, Mxd4, Ranbp10, Ypel1, Sytl4, Pou2f1, Kdm6b, Sestd1, Tgif1, AC149090.1, Zfhx2,
Pisd-ps1, Ctsw, Numa1, Zfp329, Ift80, Lck, Ldlrad4, Tspan2, Ipcef1, Chd3, Ip6k1, Adgrg3, Zfp644, Kdm3a, Akap13, Abtb1, Klhl24, Kmt2c, Gbp8, Mettl8, Usp11, Rnf111, B3galnt2, Nfat5, Slc38a6,
Fbxl20, Zfp113, Sox4, Plxdc2, Pik3ip1, Gpsm1, Msi2, Slc12a6, Csnk1e, Pecam1, Cd247, Ulk1, Stat4, GM9864, Dgke, Tecpr1, Gbp11, Rasgrp2, Septin1, Myb, Mpp4, Scart2, Itpr2, Znrf1, Tapt1,
Il10ra, Mdfi, Tbc1d4, Ezh1, Sgip1, Dcaf8, Plekha7, Rab37, Dynlt1c, Dnah8, Carns1, Mex3a, H2-Q4, Aak1, Homer3, Slc26a11, Ephb6, Igf1r, Pcmtd2, Clec2d, Rexo5, Peli1, Lpar6, Sytl3, Arid4b,
Med13l, Chd6, Hdac7, Dyrk1b, Scart1, Cbx2, Sipa1l1, Crebrf, Plscr4, Fmo1, Neil1, Scai, Zfta, Cux1, Erbin, Clk1, Fgf3, Gpr174, Kdm5b, Sfxn3, Cd27, Ssbp2, Ing4, Lat, Dtx3,
Aff3, Me3, Mdga1, Gbp4, Gm12258, Trim16, Atat1, Zbtb20, Accs, Ccdc157, Brf1, Hectd4, Itk, Ripor1, Thsd1, Cep97, Kbtbd11, Noct, Ccnj, Zfp874b, Gm17131, Maml3, Plekha5, Strip2
